# Almonertinib (hydrochloride)_A498

Organism: Homo sapiens
Source: Harmonizome dataset Tahoe Therapeutics Tahoe 100M Perturbation Atlas
Set type: drug perturbation
Association: gene-drug perturbation associations by differential expression of gene following drug perturbation
Measurement: gene expression by RNA-seq

Almonertinib (hydrochloride) perturbation in A498 cell line (Tahoe Therapeutics)

Increased expression (100):
IGFBP3, SPARC, ZFP36L1, B2M, APOL1, CALR, P4HB, NDRG1, SERPINE1, CCL2, ASPH, ZSWIM6, HSP90B1, CTSD, PFN1, POTEF, HLA-A, TPT1, HSP90AA1, TFPI2, SERPINE2, ADM, RPL35A, RPS2, IFI44L,
MYADM, TTC3, ZCCHC7, RND3, SLC16A3, NUCB2, ANXA5, MSN, CBX3, RNASET2, PDIA6, FOSB, CD63, DCBLD2, CKAP4, HNRNPU, JUN, MMP14, KDELR1, FRMD4A, CADM1, INTS6, NFKBIA, HIVEP2, FAM120A,
CD82, NAP1L1, SERPINH1, LGALS3BP, CYBA, PUM3, LMNA, UBA6, HNRNPA2B1, HMGA1, ARIH1, IFI6, SRRM1, TAGLN2, DEGS1, AKAP9, HSPH1, ARPC1B, MAP1B, NFE2L1, TPM3, GDF15, NOP58, PGM3, COPA,
DYRK1A, AHCYL1, MTHFD2, TUBA1B, FXR1, LAMB3, SFTPA2, PRPF40A, DCAF13, VEGFA, YWHAQ, EIF5AL1, COL4A1, CSNK1A1, IFITM3, COG6, TRA2A, HLA-C, RPS7, DNAJC3, RHEB, MTDH, HBP1, SERF2, AKAP12

Decreased expression (100):
NAMPT GAPDH NRIP1 EXT1 TXNRD1 GPC6 FNDC3B NRP2 RPS6 MDM2 RPLP1 RUNX1 EIF1 VCL ZBTB20 PABPC1 NFE2L2 SBF2 SLC7A11 ARID4B LITAF SP3 RPL19 SPTBN1 ITGB1
GNA12 RPS23 VPS13B GLIS3 ACSL4 POLR2A RNF216 DLG1 PDE4D GGNBP2 RIPK2 MAP3K2 SKAP2 AVL9 ANAPC5 GCC2 LPGAT1 NRP1 RPL8 CAPZA1 G0S2 KLF7 MATR3 TNFRSF10B HSPA5
ACBD3 OSBPL3 TGFBI DHRS3 MAP4 CALD1 RRBP1 GPAT3 AP2B1 TMEM263 TUSC3 RAP1B TNFAIP2 HIBADH STK24 RPS20 ETV6 PTMA NSMCE2 SAA2 BIRC6 EIF2AK1 DENND2B EPS8 PALLD
PAX8 RPL7 NFIA UBB BABAM2 ARFGEF2 DDX1 NIBAN1 MBD5 NPC1 ANXA4 PLSCR1 LRRC49 GNAQ RPL31 EXOC6B SPECC1 LOXL2 FBXL17 SAMD4A NFAT5 NF1 RPLP2 AKAP10 ARHGAP26
